CPC006 HCC515 6H-bx-795-10.0
Homo sapiens, Enrichr library LINCS L1000 Chem Pert

Set type: genes differentially expressed after treatment with a drug or compound
Resource: https://clue.io/

Up-regulated or higher (121):
ABI2 ABLIM1 ACHE AGO2 AIMP2 AKR1C3 ALDH18A1 ANXA11 APOE ARID5B ARL4A ARMC6 ART1 ATF4 ATOSB ATP5F1D AZIN1 B4GALT4 BCKDK BCL10 BCL6 C14orf93 C6orf120 C6orf62 CA3
CACNG5 CALU CAMK1G CARMIL1 CBX3 CCL18 CD40 CD47 CDH15 CDK18 CELF2 CEP76 CEP83 CERS4 CETN2 CIB2 CLDND1 CLEC10A CNDP2 CNOT1 COPZ2 CPD DBP DCTD DHRS7
DIMT1 DOCK2 DUSP7 DUT EIF1AX EIF3B EIF4E EIF4E2 ELAVL2 ELAVL4 EPB41L3 FOXI1 FOXN1 G6PC2 GALNT3 GTF2H2B GTF2IRD1 HEXB HEY1 HIGD1B HIGD2A HNF4A HNRNPF HSPA13 HTR5A
IFNA2 IL15 IPO5 ITCH KCND3 KCNK7 KCTD5 KIF5B KXD1 LAP3 LFNG LHCGR METTL16 MRPL20 NOS3 NPHP4 NPTN NR0B2 NTHL1 NUDT7 OAT OR7A5 PAX4 PAX8 PC
PEX1 PGGT1B PLCE1 POLR1C PRR14L PUF60 RAB5A RAP1GAP RHPN1-AS1 RNGTT SHTN1 STAC SYK TAF4 TANK TRIM13 XPNPEP1 ZNF451 ZNF768 ZWILCH ZWINT

Down-regulated or lower (69):
- ACAA2 (acetyl-CoA acyltransferase 2)
- ACSBG1 (acyl-CoA synthetase bubblegum family member 1)
- AHI1 (Abelson helper integration site 1)
- AKAP13 (A-kinase anchoring protein 13)
- ALDH3A1 (aldehyde dehydrogenase 3 family member A1)
- ARHGAP19 (Rho GTPase activating protein 19)
- ARHGAP22 (Rho GTPase activating protein 22)
- ARHGAP25 (Rho GTPase activating protein 25)
- ARHGAP33 (Rho GTPase activating protein 33)
- ASAP3 (ArfGAP with SH3 domain, ankyrin repeat and PH domain 3)
- ASB1 (ankyrin repeat and SOCS box containing 1)
- ASMT (acetylserotonin O-methyltransferase)
- ATP6V0E1 (ATPase H+ transporting V0 subunit e1)
- ATXN1 (ataxin 1)
- ATXN7L1 (ataxin 7 like 1)
- AVEN (apoptosis and caspase activation inhibitor)
- BAD (BCL2 associated agonist of cell death)
- BBOX1 (gamma-butyrobetaine hydroxylase 1)
- BLOC1S1 (biogenesis of lysosomal organelles complex 1 subunit 1)
- BSPRY (B-box and SPRY domain containing)
- BTN3A1 (butyrophilin subfamily 3 member A1)
- CACNB1 (calcium voltage-gated channel auxiliary subunit beta 1)
- CASP10 (caspase 10)
- CASP6 (caspase 6)
- CAV1 (caveolin 1)
- CD7 (CD7 molecule)
- CLEC16A (C-type lectin domain containing 16A)
- CLEC7A (C-type lectin domain containing 7A)
- CLN3 (CLN3 lysosomal/endosomal transmembrane protein, battenin)
- CNMD (chondromodulin)
- COL4A6 (collagen type IV alpha 6 chain)
- COPZ1 (coat protein complex I subunit zeta 1)
- CREBL2 (cAMP responsive element binding protein like 2)
- CROCCP3 (CROCC pseudogene 3)
- CYSLTR2 (cysteinyl leukotriene receptor 2)
- DAXX (death domain associated protein)
- DDR1 (discoidin domain receptor tyrosine kinase 1)
- DDX31 (DEAD-box helicase 31)
- DTX2 (deltex E3 ubiquitin ligase 2)
- FAM135A (family with sequence similarity 135 member A)
- FAM53B (family with sequence similarity 53 member B)
- FASTKD1 (FASTK mitochondrial RNA regulator 1)
- GABBR1 (gamma-aminobutyric acid type B receptor subunit 1)
- GLRX (glutaredoxin)
- H2AC8 (H2A clustered histone 8)
- H2BC8 (H2B clustered histone 8)
- HESX1 (HESX homeobox 1)
- IFNW1 (interferon omega 1)
- IFT74 (intraflagellar transport 74)
- IL1B (interleukin 1 beta)
- IL1R1 (interleukin 1 receptor type 1)
- IL6ST (interleukin 6 cytokine family signal transducer)
- ISYNA1 (inositol-3-phosphate synthase 1)
- JPT2 (Jupiter microtubule associated homolog 2)
- KIF3B (kinesin family member 3B)
- LHFPL6 (LHFPL tetraspan subfamily member 6)
- LRFN4 (leucine rich repeat and fibronectin type III domain containing 4)
- MPC2 (mitochondrial pyruvate carrier 2)
- MTCL1 (microtubule crosslinking factor 1)
- NALF2 (NALCN channel auxiliary factor 2)
- OXCT1 (3-oxoacid CoA-transferase 1)
- PCM1 (pericentriolar material 1)
- PPP1R14B (protein phosphatase 1 regulatory inhibitor subunit 14B)
- PPP2R5D (protein phosphatase 2 regulatory subunit B'delta)
- PRUNE1 (prune exopolyphosphatase 1)
- SIKE1 (suppressor of IKBKE 1)
- TIMCC (TIM double twin CX3C motif chaperone)
- TRIB3 (tribbles pseudokinase 3)
- YWHAH-AS1 (YWHAH antisense RNA 1)
